LJP008 HT29 24H-vorinostat-10
Homo sapiens, Enrichr library LINCS L1000 Chem Pert

Set type: genes differentially expressed after treatment with a drug or compound
Resource: https://clue.io/

Up-regulated or higher (93):
- JARID2 (jumonji and AT-rich interaction domain containing 2)
- IFI30 (IFI30 lysosomal thiol reductase)
- PCMT1 (protein-L-isoaspartate (D-aspartate) O-methyltransferase)
- BNIP3L (BCL2 interacting protein 3 like)
- CHI3L2 (chitinase 3 like 2)
- LGMN (legumain)
- RIMS3 (regulating synaptic membrane exocytosis 3)
- DSE (dermatan sulfate epimerase)
- CHGB (chromogranin B)
- PALLD (palladin, cytoskeletal associated protein)
- ATP6V1D (ATPase H+ transporting V1 subunit D)
- RTN3 (reticulon 3)
- TMSB15A (thymosin beta 15A)
- EEF1A2 (eukaryotic translation elongation factor 1 alpha 2)
- BCL11B (BCL11 transcription factor B)
- CALD1 (caldesmon 1)
- VCAN (versican)
- GSTA4 (glutathione S-transferase alpha 4)
- TMEM135 (transmembrane protein 135)
- L1CAM (L1 cell adhesion molecule)
- GNAI2 (G protein subunit alpha i2)
- SCPEP1 (serine carboxypeptidase 1)
- CTSL (cathepsin L)
- PDPK1 (3-phosphoinositide dependent protein kinase 1)
- NEU1 (neuraminidase 1)
- GABBR1 (gamma-aminobutyric acid type B receptor subunit 1)
- TUBA1A (tubulin alpha 1a)
- NIPSNAP1 (nipsnap homolog 1)
- PRAF2 (PRA1 domain family member 2)
- TAX1BP1 (Tax1 binding protein 1)
- EPHX1 (epoxide hydrolase 1)
- TUBB2A (tubulin beta 2A class IIa)
- DNAJB1 (DnaJ heat shock protein family (Hsp40) member B1)
- ABCB6 (ATP binding cassette subfamily B member 6 (LAN blood group))
- LIPA (lipase A, lysosomal acid type)
- PRKAR2B (protein kinase cAMP-dependent type II regulatory subunit beta)
- FADS1 (fatty acid desaturase 1)
- NUPR1 (nuclear protein 1, transcriptional regulator)
- TSPAN4 (tetraspanin 4)
- SDC2 (syndecan 2)
- STX1A (syntaxin 1A)
- CDKN1C (cyclin dependent kinase inhibitor 1C)
- CHST12 (carbohydrate sulfotransferase 12)
- PELI2 (pellino E3 ubiquitin protein ligase family member 2)
- DMXL2 (Dmx like 2)
- CAP1 (cyclase associated actin cytoskeleton regulatory protein 1)
- FUCA1 (alpha-L-fucosidase 1)
- MXI1 (MAX interactor 1, dimerization protein)
- HMG20B (high mobility group 20B)
- RPS6KA1 (ribosomal protein S6 kinase A1)
- RTN2 (reticulon 2)
- PRAME (PRAME nuclear receptor transcriptional regulator)
- H2BC5 (H2B clustered histone 5)
- PSAP (prosaposin)
- GLRX (glutaredoxin)
- FZD2 (frizzled class receptor 2)
- SNX2 (sorting nexin 2)
- MSX1 (msh homeobox 1)
- GM2A (ganglioside GM2 activator)
- PNMA2 (PNMA family member 2)
- SNAI2 (snail family transcriptional repressor 2)
- CYFIP2 (cytoplasmic FMR1 interacting protein 2)
- STXBP1 (syntaxin binding protein 1)
- CDKN1A (cyclin dependent kinase inhibitor 1A)
- RRAGC (Ras related GTP binding C)
- G6PD (glucose-6-phosphate dehydrogenase)
- BEX1 (brain expressed X-linked 1)
- MICB (MHC class I polypeptide-related sequence B)
- INSIG1 (insulin induced gene 1)
- FKBP1B (FKBP prolyl isomerase 1B)
- BLVRA (biliverdin reductase A)
- PRSS23 (serine protease 23)
- NEAT1 (nuclear paraspeckle assembly transcript 1)
- MAFB (MAF bZIP transcription factor B)
- BLVRB (biliverdin reductase B)
- NPC2 (NPC intracellular cholesterol transporter 2)
- MT1X (metallothionein 1X)
- PCSK1N (proprotein convertase subtilisin/kexin type 1 inhibitor)
- ADAMTS5 (ADAM metallopeptidase with thrombospondin type 1 motif 5)
- PLA2G7 (phospholipase A2 group VII)
- FADS2 (fatty acid desaturase 2)
- PLA2G15 (phospholipase A2 group XV)
- GRN (granulin precursor)
- RRAGD (Ras related GTP binding D)
- ALDOC (aldolase, fructose-bisphosphate C)
- FOXO4 (forkhead box O4)
- STK17A (serine/threonine kinase 17a)
- TPP1 (tripeptidyl peptidase 1)
- SNN (stannin)
- SRD5A1 (steroid 5 alpha-reductase 1)
- SMARCD3 (SWI/SNF related BAF chromatin remodeling complex subunit D3)
- AMDHD2 (amidohydrolase domain containing 2)
- MAN2B1 (mannosidase alpha class 2B member 1)

Down-regulated or lower (69):
- ADGRE5 (adhesion G protein-coupled receptor E5)
- ADGRG1 (adhesion G protein-coupled receptor G1)
- AGPAT5 (1-acylglycerol-3-phosphate O-acyltransferase 5)
- ANXA10 (annexin A10)
- AUTS2 (activator of transcription and developmental regulator AUTS2)
- BCAT1 (branched chain amino acid transaminase 1)
- CCNA2 (cyclin A2)
- CD58 (CD58 molecule)
- CEMIP (cell migration inducing hyaluronidase 1)
- COMT (catechol-O-methyltransferase)
- CPE (carboxypeptidase E)
- CRYZ (crystallin zeta)
- CXCL11 (C-X-C motif chemokine ligand 11)
- DCTD (dCMP deaminase)
- DENND2D (DENN domain containing 2D)
- DKK1 (dickkopf Wnt signaling pathway inhibitor 1)
- ECPAS (Ecm29 proteasome adaptor and scaffold)
- ESRP1 (epithelial splicing regulatory protein 1)
- FABP5 (fatty acid binding protein 5)
- FOSL1 (FOS like 1, AP-1 transcription factor subunit)
- GNL3 (G protein nucleolar 3)
- GPRC5A (G protein-coupled receptor class C group 5 member A)
- HSPD1 (heat shock protein family D (Hsp60) member 1)
- IL1RN (interleukin 1 receptor antagonist)
- INPP1 (inositol polyphosphate-1-phosphatase)
- ITGB5 (integrin subunit beta 5)
- KANK1 (KN motif and ankyrin repeat domains 1)
- KLK10 (kallikrein related peptidase 10)
- KLK11 (kallikrein related peptidase 11)
- KLK6 (kallikrein related peptidase 6)
- KRT13 (keratin 13)
- LPAR1 (lysophosphatidic acid receptor 1)
- LRIG1 (leucine rich repeats and immunoglobulin like domains 1)
- MAFF (MAF bZIP transcription factor F)
- MAPK13 (mitogen-activated protein kinase 13)
- MAST4 (microtubule associated serine/threonine kinase family member 4)
- MCCC2 (methylcrotonyl-CoA carboxylase subunit 2)
- MECOM (MDS1 and EVI1 complex locus)
- MPZL2 (myelin protein zero like 2)
- MRPL3 (mitochondrial ribosomal protein L3)
- MSLN (mesothelin)
- MTHFD2 (methylenetetrahydrofolate dehydrogenase (NADP+ dependent) 2, methenyltetrahydrofolate cyclohydrolase)
- MYC (MYC proto-oncogene, bHLH transcription factor)
- MYO5C (myosin VC)
- NMI (N-myc and STAT interactor)
- NR1H2 (nuclear receptor subfamily 1 group H member 2)
- P4HTM (prolyl 4-hydroxylase, transmembrane)
- PAICS (phosphoribosylaminoimidazole carboxylase and phosphoribosylaminoimidazolesuccinocarboxamide synthase)
- PNO1 (partner of NOB1 homolog)
- PON2 (paraoxonase 2)
- PPARG (peroxisome proliferator activated receptor gamma)
- PUM3 (pumilio RNA binding family member 3)
- RFC3 (replication factor C subunit 3)
- RNF128 (ring finger protein 128)
- RPIA (ribose 5-phosphate isomerase A)
- SLC35F2 (solute carrier family 35 member F2)
- SMAD3 (SMAD family member 3)
- SNRPA1 (small nuclear ribonucleoprotein polypeptide A')
- SPATS2L (spermatogenesis associated serine rich 2 like)
- SPRR3 (small proline rich protein 3)
- SPRY2 (sprouty RTK signaling antagonist 2)
- TFDP1 (transcription factor Dp-1)
- TM4SF1 (transmembrane 4 L six family member 1)
- TMPRSS4 (transmembrane serine protease 4)
- TP53 (tumor protein p53)
- UBE2C (ubiquitin conjugating enzyme E2 C)
- UCK2 (uridine-cytidine kinase 2)
- VTCN1 (V-set domain containing T cell activation inhibitor 1)
- XBP1 (X-box binding protein 1)
